Set: GSE199899 1 V 2 DIETHYLNITROSAMINE MOUSE
Species: Mus musculus
Database: Enrichr library RummaGEO DrugPerturbations 2025
Study: GSE199899
Set type: genes differentially expressed after treatment with a drug or compound
Resource: https://rummageo.com/

Up-regulated or higher (307):
Sybu, Marchf7, Dpysl2, Icam1, Phactr2, Tagln2, Cd47, Cyrib, Mbnl3, Ccdc9b, Krcc1, Atp8a1, Heg1, Fgf23, Lix1l, Zfp608, Fkbp9, Coro2a, Filip1, Anxa1, Mbnl1, Pfkl, Lama4, Cd300a, Arpc1b,
Hnrnpd, Mycbpap, Lsp1, Arl6ip5, Cbr1, Cyth4, Tcp11l1, Actr3, Mgat4a, Dpysl3, Robo1, Bmp4, Rab31, Myo9a, Soat1, Tiparp, Polr2k, Anxa3, Mmp12, Clec7a, Abcg1, H3-3A, Crebbp, Tceal9, Ckb,
Dnajc8, Cd226, Ahnak, Fcho2, Atp5mf, Ucp2, Vsir, Ro60, Cplx2, Lhfpl1, Renbp, Atp6ap2, Vstm4, Micall2, Evi2b, Skil, Wasf2, Hmox1, Ferry3, Marcks, Eid1, Calcrl, Rap1b, Tcaf1, Asah1,
Cacna1b, B4galt4, Dsel, Tanc1, Jcad, Lims1, Efnb2, Fgl2, Klf10, Vrk2, Entpd1, Ifngr1, Bex2, Meis3, Npc1l1, Ggh, Sde2, Pabir2, Cbr3, Niban1, Cd9, Vamp4, Vamp5, Lrrcc1, Itgax,
Galnt12, Wtip, Bmper, Tnfrsf11a, Rest, Ca13, Csf2rb, Ccr1, Dock10, Pla2g2e, Stk17b, Il10rb, Lyve1, Nedd9, Frmd4a, Tm6sf2, Tmem71, Fmr1, Bcl2l11, Esm1, Gpc6, Actn1, Kcnu1, Smpdl3b, Arhgap25,
Prrg1, Smyd3, Rrm2, Btbd3, Pfkfb4, Rp2, Gng10, Stox2, Aim2, Rhoc, Fchsd1, Rpl41, Cntln, Usp50, P2ry6, Spopl, Clec1a, Irf8, Snx12, Apold1, Tcaf2, Plcb2, Arhgap22, Tafa2, Cotl1,
Src, Mcoln2, Cacna2d3, Mef2c, Cd38, Filip1l, Tmem47, Sema6a, Cerk, Pck2, Ppic, Tmx3, Ccdc34, Itpripl2, Dr1, Sh2d4a, Armcx6, Zfp28, Ppp1r42, St8sia4, Vamp3, Rgs18, Trerf1, Pmaip1, Cdkn2c,
Pik3cg, Asb4, Ly9, Rftn1, Tspan13, Esyt1, Csrp1, HLA-DMA, Cyyr1, Ctps2, Adora2a, Serpini1, Crlf2, Tfpi, Mefv, Arrdc4, Atp13a2, Cttnbp2nl, Cyp19a1, Scn3b, Rab7b, Itga9, Chst2, Cd44, Abcc4,
Srsf5, Cetn3, Tmem176a, Atp6v0d2, Cd84, Qki, Leprot, Tpm4, Specc1, Stk10, Grap2, Cacna2d4, Ptgfrn, Mzt1, Tmem176b, Akap6, Fbn1, Tpm1, Kctd10, Galnt15, Selplg, Scaper, Nlrc4, Tmsb4x, Ccdc82,
Fbxl7, Inpp5d, Rab3d, Npffr1, Selenon, Rundc3b, Mapk3, Wdr31, Rab3il1, Prmt2, Tm4sf1, Lsm8, Ttc28, Sp3, Fermt3, Phlda3, Sdcbp, Angpt2, Kctd12, Gng2, Zeb2, Slc16a12, Sh3pxd2b, Il7r, Pip4k2a,
Adam10, Rbis, Mthfd2l, Elf1, Epn2, Cav2, Samd12, Ptbp3, Cd93, Plac8, Arhgap9, Cavin2, Ccdc71l, Chmp4c, Ctsd, Pcdhb15, Il1a, Tm6sf1, Mlkl, Cxcl16, Vbp1, Magohb, Cldn23, Parvb, Septin8,
Commd8, Mapk7, Tceal5, Cyth3, Zfp202, Kcnj2, Hdgfl3, Sass6, Clic1, Srgn, Yes1, Camkk1, Bche, Eml2, Axl, Dsn1, Cpne3, Elfn2, Apaf1, Arl4c, Ackr1, Lnpep, Plagl1, Csnk1e, Tnfsf18,
Spi1, Tmem123, Tut4, Mybl1, Pdcd10, Zrsr2, Kcnj8

Down-regulated or lower (350):
Aagab, Aars1, Aars2, Abca2, Abcb10, Abcb11, Abhd15, Abhd18, Acaa2, Acad8, Adck5, Adh4, Adrm1, Adtrp, Agpat1, Akap8l, Alas2, Alkbh5, Ankrd52, Ap3m1, Ap4m1, Apba3, Aqp9, Arf6, Arfip2,
Arhgef15, Arl6ip1, Asb3, Asic2, Aspdh, Atat1, Atf6, Atg13, Atg16l1, Atg2b, Atg4b, Atosa, B3gat3, B4galt7, Bag3, Banp, Bcl9l, Birc6, Blmh, Bltp2, Borcs5, C1rl, C8g, Ca12, Cabyr,
Calb1, Camsap3, Cand1, Cant1, Capn15, Cars2, Catsper2, Ccnf, Ccnl2, Celf1, Cenatac, Cep350, Chd3, Chodl, Cib2, Cideb, Cmtr1, Comt, Coq10a, Cpa6, Cstf1, Ctcfl, Ctdsp1, Scp2, Cyb5d1,
Cyp4v3, Dalrd3, Dcaf10, Dcaf11, Dcph1, Dcun1d2, Ddx23, Dedd, Dhx8, Dicer1, Dap3, Dmc1, Dmgdh, Dnaja3, Dnajb2, Dock5, Dolpp1, Dpagt1, Dpp9, Dppa2, Dvl1, Echdc2, Ecpas, Eddm13, Edrf1,
Ehmt1, Eif2b4, Eif3d, Eif4a1, Eif4g2, Elavl3, Elovl3, Faim2, Fam193b, Fam53a, Fbxo22, Fbxo42, Fgd6, Ficd, Flad1, Fndc4, Fxn, Galntl6, Gba2, Gbf1, Gcn1, Gfm2, Gga1, Ggact, Gid8,
Glyctk, Grb14, Grtp1, Gstk1, Gstz1, Gtf3c4, Gucd1, Hagh, Harbi1, Hars2, Hdlbp, Hif1an, Hnf1a, Hnrnpll, Hopx, Hsd17b8, Hsf2, Hyal1, Hypk, Iba57, Ice2, Il15ra, Immt, Josd2, Kcnj12,
Kcnk10, Kctd21, Khdc4, Klc2, Klkb1, Kmo, Kpna2, Kpna6, Larp4b, Ldah, Lias, Lime1, Lman2, Lmnb2, Lrig3, Luc7l, Lyrm4, Macroh2a1, Mamdc4, Map3k19, Mark3, Mavs, Mcts2, Men1, Mettl17,
Mief1, Mip, Mlf2, Mlh1, Mllt1, Mocs1, Mogs, Morf4l1, Mpp4, Mrpl49, Mrps7, Mtf1, Mtif2, Mtmr4, Mto1, Myorg, Nags, Nat10, Ncan, Ndrg3, Ndufa13, Ndufab1, Ndufb11, Ndufb4, Ndufb9,
Ndufc1, Ndufs3, Nelfcd, Neurl4, Nlk, Nlrp6, Nova1, Nploc4, Npr2, Nr2f6, Sf1, Nrp1, Ntng2, Nudt14, Nudt3, Nudt7, Nup210, Nxf1, Nxpe2, Oat, Olah, Or2h2, P2ry2, Pdss2, Pdzk1,
Pex11g, Pi4k2a, Pik3ca, Pitx3, Pja1, Plekhj1, Pnpla6, Rbp4, Polrmt, Ppdpf, Ppp1r16b, Prkar2a, Prmt5, Prrc2a, Psmc2, Psmd11, Psmd4, Psme4, Psmg2, Ptcd2, Pycr3, R3hdm4, Rab3gap1, Rag2, Rbm4,
Rcc1l, Pan2, Rec114, Retreg3, Rorb, Rpl7l1, Rps6kb2, Rptor, Rraga, Rrp36, Rwdd1, Rxra, Sco2, Scyl3, Sec16a, Sec16b, Sec24c, Secisbp2, Sel1l, Selenoi, Senp3, Senp5, Sephs2, Sfmbt1, Sirt5,
Slc16a13, Slc1a2, Slc22a23, Slc22a7, Slc25a45, Slc6a1, Smcr8, Snapc4, Snd1, Snrpd2, Sp8, Srprb, Srrm2, Ss18, Sucla2, Suclg1, Susd4, Szt2, Tada1, Taf4b, Tars1, Tbc1d7, Thg1l, Thoc5, Thtpa,
Ticam1, Timm29, Timm8a1, Timm9, Tmem102, Tmem147, Tmem243, Tmem248, Tmem254, Tmprss11d, Tnfaip8l1, Tor1b, Trim2, Trim39, Trmt1l, Trub1, Ttll4, Tubg1, Tulp1, Tusc2, Txndc11, Txndc5, Ube2g2, Ube4a, Ubn1,
Ubqln4, Ubr4, Ugt3a1, Ulk2, Unc119b, Usf3, Usp10, Usp19, Usp24, Usp47, Usp7, Vapa, Wdr4, Wdr48, Wdr77, Wdr82, Whr1, Xpnpep3, Ypel5, Ythdf2, Zbtb40, Zfp592, Zfyve26, Zw10, Zzef1
